POLDIP3
Homo sapiens, Harmonizome dataset CM4AI KOLF21J CRISPRi Gene Perturbation Atlas

polymerase (DNA-directed), delta interacting protein 3. This gene encodes an RRM (RNA recognition motif)-containing protein that participates in the regulation of translation by recruiting ribosomal protein S6 kinase beta-1 to mRNAs. Alternative splicing results in multiple transcript variants. [provided by RefSeq, Jul 2013] (NCBI Entrez Gene Database, 84271)

Set type: gene perturbation
Association: gene-gene perturbation associations by differential expression of gene A following perturbation of gene B
Measurement: gene expression by RNA-seq

Increased expression (261):
PCDHB14, TRPA1, PON1, IRF7, CACNA1I, C2orf80, TMIGD1, TAL2, REN, ADRA1B, SLC16A11, ANKRD62, SV2C, KCNAB3, COL20A1, KRT222, GRHL3, BARX2, LRRC31, LSMEM1, TEX29, FAM9B, CRX, TRPV5, SLC22A6,
MIXL1, LONRF2, PHETA1, ODAD1, USH1G, AKAP9, COX4I2, UPK3B, SLC28A2, KCNE4, TTPA, HDC, LTBP2, PCDHA6, PCDHA3, DLX4, FOXD1, ACTL10, WNT3A, PLCXD3, PROKR1, USP26, HGF, KRT20, IL5RA,
NOTUM, SFTPD, DMRTC1B, GYPB, CLXN, HGD, PTGER4, POLR3GL, AKAP14, ROBO4, SERPINA10, GNLY, OR6B1, C1orf146, DCAF4L1, C11orf87, SPMIP10, KNL1, H3-5, PHF24, ZNF728, CLDN16, ZG16, KRT86, FOXN4,
IQUB, SAG, RASD2, CCDC198, MINAR2, FLACC1, PNMA6F, LRRC8C-DT, IRF2-DT, C17orf114, TMT1B, FAM246C, LOC124904411, TMEM238L, CFAP90, MUCL3, CBY2, SPATA25, GPR37L1, KLRF1, MC1R, TIFA, CCDC92, DNASE2B, CACNA1S,
MSX1, ANXA13, GOLGA6L4, SCN10A, OR8D4, SEMA3G, PIWIL3, SPDYC, ZNF705D, ABCA9, OSTN, CNTN6, HNF1B, LRRC72, OPN5, C6, PTCHD3, CDSN, NOP16, CD48, RERGL, ZMYND15, SPEF1, KRT17, BMX,
GAL3ST2, GFI1B, CCL27, CLIC5, HK3, PDCD4, PRSS57, NT5C1A, RNF222, IP6K3, PSORS1C1, NUTM2A, SMIM17, PCYT1A, CRYBA1, OCM, CHRNA1, RNF112, CAMK2B, SLC32A1, TPSB2, C11orf16, SLC6A13, CPA4, NPBWR1,
PCDHGA4, PCDHGA3, EMX2, SLC22A24, DNAH12, ZNF541, TNR, C11orf91, AQP6, PRSS1, CXCR5, CTSE, CPSF4L, KCNN4, GPR62, ALDH3A1, SNAI2, TWIST1, MRGPRE, TPH1, ADAM18, CPN2, NR2F2, ERVV-2, SLC25A31,
LRRN4, FBRS, CNGB1, FOXJ1, GOLGA8R, CYP26A1, MPL, CAPS, MYO16, MRC1, ZNF804B, LHX6, C16orf54, TMEM86B, BPIFC, EIF3CL, MYH7B, CSF1R, GALNT9, NLRP6, IRX1, ADGRD1, DCST1, NPC1L1, MAGEA12,
ST3GAL1, ANGPTL4, SMG6, ZRANB2, INPP4B, PAK3, STC1, SLC16A3, MYCBP2, SLC27A4, ALKBH4, CFAP161, TAFAZZIN, SYNRG, AMY2B, DYNC2LI1, PFDN4, PDE6A, TYW2, LIPH, WFDC10B, DCDC2B, KIFC2, PHOSPHO2, RUMY1,
HPCAL4, FRS3, TIMM10B, CHPF, WEE1, CADM2, TOMM22, RAB3B, EIF1, TRIM25, KDM1B, GPR108, XKR4, SLC27A5, ANKRD30BL, RSRC2, POLR1D, FAM219B, SLU7, NAGK, HBS1L, PHF12, NDUFA6, SCAMP4, BSG,
TRAPPC2, FASTKD2, CCDC120, KLF6, APLP1, ARL13B, RACGAP1, C8orf88, ARSD, HPS4, PRAG1

Decreased expression (125):
ANKRD65 SYT4 ACCS TLCD2 ADAM33 FAM222A FRMD1 RANBP3L PDZRN3 GPR155 ISL1 OR2A42 TNC HAS1 ZNF804A BTBD19 TMC1 CD226 DKK2 NUDT17 C19orf84 OR6A2 ABCG4 MYL3 BTK
UPK1B CP C1QTNF2 TLR5 TFPI MYLK4 STRC PCDHB13 QRFP GATA4 CFAP100 LBHD1 FAM167B VSTM1 IBA57 BIVM VCP RPS6KB1 SLC15A1 FOXO3B GCNT7 GTF3C2 ARMC3 SMPD2 IL6R
GPRASP1 QPCTL ZNF709 CERK ACP5 ADCY6 SLC35F1 VHL SCMH1 TRIL CACNA1F ENO3 FBXO15 DMKN KCNQ3 NLN ESYT3 NAA15 PSMD11 PAK4 WFDC3 FBXO25 DNA2 TLL1 SEC24C
DPH1 ATP7A OGFOD2 AGA SNRPD2 TAB1 DIAPH2 EPB41L4A SEC14L4 ZNF773 EIF4EBP3 CMYA5 CD70 VDR TRAPPC13 MESP2 SCML1 GLIPR1L1 SLC16A7 OLFM1 DPP3 KIAA0753 TANGO2 DENND1C NNAT
PMEPA1 BCAR1 RBPJ TSPAN17 TMSB15A FBLN2 FAM135A CCDC148 ADAMTS17 MRFAP1 CALR ERG PHYKPL SLC35B4 CLASP1 RBM45 SORCS1 TUBGCP3 PKD2 ZDHHC18 MRPL43 TTC39A CCM2L JAKMIP3 TRIM35
